# CPC006 A375 6H-chemistry 2804-10.0

Organism: Homo sapiens
Source: Enrichr library LINCS L1000 Chem Pert
Set type: genes differentially expressed after treatment with a drug or compound
Resource: https://clue.io/

Up-regulated or higher (93):
- DICER1 (dicer 1, ribonuclease III)
- ANKRD12 (ankyrin repeat domain 12)
- AK2 (adenylate kinase 2)
- OR10H2 (olfactory receptor family 10 subfamily H member 2)
- KAT7 (lysine acetyltransferase 7)
- FOXRED2 (FAD dependent oxidoreductase domain containing 2)
- PMAIP1 (phorbol-12-myristate-13-acetate-induced protein 1)
- ZNF586 (zinc finger protein 586)
- CCDC59 (coiled-coil domain containing 59)
- SMNDC1 (survival motor neuron domain containing 1)
- FN1 (fibronectin 1)
- HDGFL3 (HDGF like 3)
- REEP5 (receptor accessory protein 5)
- APEH (acylaminoacyl-peptide hydrolase)
- C5 (complement C5)
- SLC27A3 (solute carrier family 27 member 3)
- TGFB2 (transforming growth factor beta 2)
- ETV2 (ETS variant transcription factor 2)
- PNLIPRP2 (pancreatic lipase related protein 2 (gene/pseudogene))
- CDH3 (cadherin 3)
- ARID1A (AT-rich interaction domain 1A)
- APOE (apolipoprotein E)
- TCERG1 (transcription elongation regulator 1)
- HSP90B1 (heat shock protein 90 beta family member 1)
- DSG2 (desmoglein 2)
- BATF (basic leucine zipper ATF-like transcription factor)
- ADH5 (alcohol dehydrogenase 5 (class III), chi polypeptide)
- HOMER2 (homer scaffold protein 2)
- PAGR1 (PAXIP1 associated glutamate rich protein 1)
- UBE2C (ubiquitin conjugating enzyme E2 C)
- NR2F6 (nuclear receptor subfamily 2 group F member 6)
- MAGOHB (mago homolog B, exon junction complex subunit)
- COPZ2 (coat protein complex I subunit zeta 2)
- AKAP9 (A-kinase anchoring protein 9)
- MELK (maternal embryonic leucine zipper kinase)
- NREP (neuronal regeneration related protein)
- FOXC2 (forkhead box C2)
- CD81 (CD81 molecule)
- CCND1 (cyclin D1)
- SYNGR3 (synaptogyrin 3)
- PHGDH (phosphoglycerate dehydrogenase)
- HNF4G (hepatocyte nuclear factor 4 gamma)
- LOC100499177
- LOX (lysyl oxidase)
- EPS8 (EGFR pathway substrate 8, signaling adaptor)
- IFI44L (interferon induced protein 44 like)
- CCL25 (C-C motif chemokine ligand 25)
- LAP3 (leucine aminopeptidase 3)
- ITPR1 (inositol 1,4,5-trisphosphate receptor type 1)
- POLG2 (DNA polymerase gamma 2, accessory subunit)
- GPR22 (G protein-coupled receptor 22)
- HSPH1 (heat shock protein family H (Hsp110) member 1)
- PTK2B (protein tyrosine kinase 2 beta)
- MTHFD2 (methylenetetrahydrofolate dehydrogenase (NADP+ dependent) 2, methenyltetrahydrofolate cyclohydrolase)
- TRAPPC11 (trafficking protein particle complex subunit 11)
- ELAC2 (elaC ribonuclease Z 2)
- PRCP (prolylcarboxypeptidase)
- MNAT1 (MNAT1 component of CDK activating kinase)
- MBNL1 (muscleblind like splicing regulator 1)
- ITGB3 (integrin subunit beta 3)
- ZNF512B (zinc finger protein 512B)
- P4HA2 (prolyl 4-hydroxylase subunit alpha 2)
- ANKRA2 (ankyrin repeat family A member 2)
- LHX1 (LIM homeobox 1)
- EP300 (EP300 lysine acetyltransferase)
- FBXL12 (F-box and leucine rich repeat protein 12)
- HADHA (hydroxyacyl-CoA dehydrogenase trifunctional multienzyme complex subunit alpha)
- AURKA (aurora kinase A)
- GRID2 (glutamate ionotropic receptor delta type subunit 2)
- KHDRBS3 (KH RNA binding domain containing, signal transduction associated 3)
- AP2S1 (adaptor related protein complex 2 subunit sigma 1)
- CD4 (CD4 molecule)
- MPIG6B (megakaryocyte and platelet inhibitory receptor G6b)
- NPHP4 (nephrocystin 4)
- PMP22 (peripheral myelin protein 22)
- RHOV (ras homolog family member V)
- ASRGL1 (asparaginase and isoaspartyl peptidase 1)
- NPBWR2 (neuropeptides B and W receptor 2)
- TAFAZZIN (tafazzin, phospholipid-lysophospholipid transacylase)
- C11orf71 (chromosome 11 open reading frame 71)
- ST3GAL6 (ST3 beta-galactoside alpha-2,3-sialyltransferase 6)
- PRY (PTPN13 like Y-linked)
- CLN3 (CLN3 lysosomal/endosomal transmembrane protein, battenin)
- IGHM (immunoglobulin heavy constant mu)
- HSD17B11 (hydroxysteroid 17-beta dehydrogenase 11)
- BSPRY (B-box and SPRY domain containing)
- CNOT8 (CCR4-NOT transcription complex subunit 8)
- BAP1 (BRCA1 associated deubiquitinase 1)
- EPOR (erythropoietin receptor)
- CALM3 (calmodulin 3)
- PMPCA (peptidase, mitochondrial processing subunit alpha)
- VWA7 (von Willebrand factor A domain containing 7)
- CCDC144A (coiled-coil domain containing 144A)

Down-regulated or lower (19):
- ASF1A (anti-silencing function 1A histone chaperone)
- ATP2B1 (ATPase plasma membrane Ca2+ transporting 1)
- BAD (BCL2 associated agonist of cell death)
- BCLAF1 (BCL2 associated transcription factor 1)
- COPB2 (coat protein complex I subunit beta 2)
- CYB5R2 (cytochrome b5 reductase 2)
- DHRS2 (dehydrogenase/reductase 2)
- DYRK1B (dual specificity tyrosine phosphorylation regulated kinase 1B)
- EBP (EBP cholestenol delta-isomerase)
- EGFR (epidermal growth factor receptor)
- ELK4 (ETS transcription factor ELK4)
- EYA2 (EYA transcriptional coactivator and phosphatase 2)
- ITCH (itchy E3 ubiquitin protein ligase)
- JMJD6 (jumonji domain containing 6, arginine demethylase and lysine hydroxylase)
- LPGAT1 (lysophosphatidylglycerol acyltransferase 1)
- POP4 (POP4 ribonuclease P/MRP subunit)
- PTPN1 (protein tyrosine phosphatase non-receptor type 1)
- RAC2 (Rac family small GTPase 2)
- TDRD3 (tudor domain containing 3)
